Organism: Mus musculus (genes given as human orthologs)
Source: Harmonizome dataset RummaGEO Gene Perturbation Signatures
Set type: gene perturbation
Association: gene-gene perturbation associations by differential expression of genes across RNA-seq samples from NCBI GEO
Measurement: gene expression by RNA-seq

Increased expression (514):
RNASE4, BCAT2, ALB, CWF19L1, NMRK2, CMC1, BLOC1S1, MRPS35, HEBP1, CEBPZOS, GCKR, F12, ESRP2, FUOM, AK4, ABCC6, PFDN6, UQCRB, GRM8, ZNF444, FXYD1, HABP2, PELI3, TANGO2, APOC1,
ERG28, RGS20, DR1, PFN4, MVK, USP19, MCTS1, AASDH, TRMT112, MRPL9, CYP17A1, KLKB1, AFM, CNPY2, PDCD6, BCS1L, SLC17A3, C8G, RUFY3, RAB3IP, GLTPD2, NDUFV3, SPOUT1, TMEM25, SMOC1,
CDIP1, FTCD, CYP4X1, SLC43A1, ATG4D, GABARAPL1, SURF2, BCL7A, F10, PHB2, SERPINC1, TPST1, CPN2, SIRT2, IL6R, NMNAT3, MTRES1, TLE5, PHKG2, B4GALNT1, PPP2R5E, IL1RAP, TMEM8B, TEDC2, ALDH16A1,
SNX25, FAM181A, BOD1, MAST3, ADH7, RNASET2, GC, GIN1, PIGR, NTRK3, SMLR1, PROC, NOP53, KCNN1, AZGP1, PRKAG2, IFT27, SPATA2L, IDI1, SLC37A4, PAIP2B, ANKS4B, NUDT21, SLC17A1, PCBD2,
NDUFA3, RETREG2, UBE2G1, CKS2, ATP5MC3, COX5B, TXN2, ARHGEF26, TFCP2, MAPK14, MRPS5, KCNK10, IDH3B, UBE2R2, RBFA, PPP4R4, ECHDC2, PPP5C, ABHD14B, FMC1, LRIT2, SLCO2A1, CXXC1, XYLT2, RGS12,
NLRP6, MRPL14, SLC26A1, ZRANB1, SCLY, CFI, TSLIG3C, FAM53A, SRSF11, GRID1, GRSF1, DPYS, CIART, NDUFB5, URAD, RABGGTB, HNRNPH3, PLG, APOH, NDUFB10, SLC38A6, AGXT, TMEM278, PRODH2, ACBD6,
PDE6C, NME3, KCNN2, SCNN1A, TENM1, JMJD6, ATRAID, PCID2, APOF, DCT, CCNL2, RNF128, ZCCHC24, PMM2, KCNC3, ZAP70, ACY1, MEN1, CA8, DPM1, PYM1, LYSMD1, C5, DTNBP1, ADK,
ACP1, IDO2, TBC1D10A, NSMCE4A, NAT9, LRIG3, EMG1, EEF2K, ALDH8A1, GPLD1, S1PR5, USF1, FETUB, RAB3A, PDCD4, RMC1, SNRNP27, MRPL15, ETFB, PRDX5, AAMDC, SETDB1, REPIN1, CCNK, DMAC2,
ERAL1, TM7SF2, MAT2B, RNF167, FAABTP, VPS9D1, UPB1, HOGA1, SHROOM1, ITIH4, LRRC3, HERPUD1, LEAP2, GPT, MSMO1, ENHO, IMPA1, SDC2, HGFAC, MCRIP2, ATP5PF, NAA10, TMEM50A, IFT172, APEH,
RIDA, LYST, CTSH, SEPHS2, AGT, RNF169, PRORP, PRDX4, FAM234B, FGB, NDUFB6, TMEM276, NDUFS3, DLGAP1, F13B, NAPRT, ARFGAP2, AMBP, ZNF276, FAHD1, ITIH2, LSM6, LAMP2, SERPINF2, GSTO1,
MBL2, NDRG2, SHARPIN, MSRB1, KLF1, NIT2, PWWP3A, PON1, NDFIP1, NEB, PRDM9, RANBP3L, TMEM126B, C15orf61, TENT5C, ZG16, PRKD3, RBP4, SAFB2, IZUMO4, MRPS7, FBXL4, PFDN2, RAB24, HINT2,
SDR9C7, COX6C, GPN3, ATP5PD, ATP5MK, PLPBP, PHF5A, APOA2, SRSF4, TTC23, CDC37L1, NRBP2, FPGS, SHLD3, ZDHHC6, SCAP, DGAT2, TIMM44, MFSD1, SWI5, ISCA1, EMC6, NDUFAB1, PIH1D1, POP5,
SMARCD2, H1-0, SELENOP, NTAN1, FRAS1, UGT3A1, COL20A1, SCAF4, SNRNP48, BMP1, GGNBP2, METAP1D, RNF5, FASTK, KCNK5, VTN, MRPL24, CYP4V2, SPATA6L, MPV17L, TFPT, COX4I1, CSNK2A2, TINAGL1, RCBTB1,
PDE4C, HMGB1, AGMAT, ASS1, PLA1A, HIKESHI, TLE2, MIEF2, MRS2, DHRS3, IGFALS, SLC10A1, TMEM256, ITIH1, GJB1, PTCD2, NRN1, AFG3L2, PTK6, SFXN1, HAL, GCAT, ZNF524, C1orf159, ARL6IP6,
FARP2, YEATS4, ABCD4, CCDC117, SRSF5, ACTR8, NUDT16, TMEM59, TTC36, SIRT7, C1RL, ATP5F1E, UTP3, ITPR2, RPL3, DEDD, SLC29A1, NDUFB11, BRI3, UIMC1, MTHFS, DLG3, C1orf115, VDAC1, GRAMD1C,
OPTN, ASGR2, RFNG, SLC39A14, ABHD14A, PSENEN, DDRGK1, DNAAF2, F7, MRPL12, HGSNAT, MPC2, UBLCP1, NDUFA11, OTULIN, OAZ1, DAZAP1, AZIN2, RBM39, IL15RA, RXFP1, PECR, C2orf72, COMMD5, GLS2,
SERPINA10, KALRN, UROC1, CHAC2, BDH2, TMEM234, ZNF654, BHMT2, CPSF4L, ANGPTL8, CANT1, APOC4, MTSS1, LUC7L2, FBXO31, UMPS, HNF1A, LCAT, CCDC57, CMTM8, GAMT, CAPN8, CEP85L, IRF3, RBBP5,
AKAP8L, HAGH, SIRT3, ATG3, GLRX3, IYD, DQX1, IGFBP4, HES6, NIT1, PDCD2, PROZ, AKAP8, ANG, VKORC1, DUSP12, GTF2A2, TIMM10, CPSF4, CFB, NDUFA6, CAMK2N1, AHSG, S100A13, SS18L2,
APOM, IGSF21, EIF2A, ASIC5, RGL3, DNPH1, MRPL58, SULT1A1, METTL5, TMEM11, NOPCHAP1, ASPDH, COX6B1, FUBP1, PEX5L, MTX2, CHIC1, MIIP, UQCRH, IAH1, TMEM63A, AUP1, GGACT, NDUFB7, SHMT1,
SERPIND1, NNMT, SLC25A11, PIPOX, NAXE, USPL1, GNMT, BRF1, FOXA2, C12orf43, POU2AF2, ATOSA, MTARC2, CLK4, ASL, TTR, AMDHD1, C10orf62, STK11, APOC3, KNG1, ECHDC3, ZNF280D, DCDC2C, SLC12A9,
PNN, FBXW2, GHRL, TXNDC15, EVA1A, NDUFB9, OS9, NR1I3, STK4, CHCHD7, HSD11B1, SURF1, SIL1, FN3K

Decreased expression (804):
ANXA7 DCK SVEP1 MLEC RELL1 GPX3 DLG4 PLA2G7 TRAK2 PEAK1 VSIG10 ESRP1 MFSD12 EXOC4 CALM3 SLC45A4 TBC1D25 AGAP2 HACD4 ITPRIPL2 LRRC55 EGFLAM CRIM1 LGMN ABCA1
LITAF CAV2 RNF125 PSAP TPR LYNX1 RARG KRT18 MCM6 MTCL1 FSTL1 ZBTB21 TLR9 CCDC120 NUCB2 AMPH DIPK2A TIMP2 RBMS2 VIL1 RHOB CCN2 PLET1 PTK7 ITSN1
LACC1 SH3BP4 ADGRA2 SHROOM3 OSBPL3 CAST FOXJ1 TMEM45A PEA15 ITGB1 CSTB RAB34 PAK1 KMT5A NCOA7 CDK1 ARFGAP3 SOX9 KIAA1217 C1QTNF6 MARCKS UNC45A NIBAN2 SYT7 GPRC5A
FSD1L ZNF704 CHMP4C MAP3K13 CLTC TULP3 THBS2 NID1 TRIM47 IL34 CTNNA1 ARHGEF7 FRMD6 FZR1 C19orf33 ELK3 ZBTB35 ARHGAP11A COL5A1 CAPN6 MBNL2 ENKUR PAMR1 CLCF1 LAMC2
RCN3 SLC48A1 PTPN13 TNFRSF1B RCC2 ZFYVE16 MANBA FGD4 RAB27B DHX37 COL3A1 TAX1BP3 TMEM45B NXN MAP2 FBLN5 SIGLEC1 RALBP1 ART4 DCBLD2 LIMK1 FGD1 CTSK SCAMP2 ACTR2
BTC SPINT1 TAGLN2 COX19 BGN EGR2 SGCE UNC119 ANXA5 PHLDA3 PTAFR ADAMTS16 EPS8 CYGB VPS41 TGM2 TRIM35 ZNF385A PLA2G6 FLOT1 SLC7A1 ANXA13 GAL3ST1 ENTPD2 IFI27L2
TPRN SRPX PCDHGC3 TMEM132A MED23 ITGB5 HKDC1 NLGN2 EFEMP2 JAG1 CAPN5 MYBBP1A CNKSR3 VCL CA2 TNFAIP1 IL17RD CEMIP2 LASP1 NCAPG2 TRIO PPP2R2B ST14 ELOVL1 SIAE
CD84 FBXO45 CHPF HEATR5A SRD5A3 TSC22D1 LAD1 FBLIM1 NACC1 FERMT1 COTL1 SLC39A10 C9orf72 CIDEC CD9 ANXA4 NEDD9 SCUBE3 SELENON FRZB WNT5A PLEKHA1 HPRT1 PHLDB1 SH3D19
MMP28 NRXN3 LGALS1 COL6A3 ATXN10 KLF3 ITPKB VILL S1PR2 PPIC KCNK1 TUBB4A S100A11 DKK3 SESTD1 SPECC1L UPP1 SPATA31F1 DDR1 DPYSL3 PTPRA TMEM168 RASA2 PIK3IP1 ARL2BP
TANC1 NRXN1 YWHAB CTTNBP2 STK32C DROSHA ARHGAP1 SLAIN1 SFTPD TNFRSF19 SRGAP2 MAP4K4 CD2AP CDSN ZFAND2A PKHD1 FSCN1 FCRL2 CUX1 GATM OSMR CCND1 CYSLTR1 FKBP10 ARSB
SGK1 ZFP36L2 MAPKAPK3 ENAH KIF5B HSPG2 AJUBA SH3BGRL2 ZMIZ1 DLG5 SNX31 ID3 CD24 HIVEP3 SPHK1 ITGA9 ITGB8 DCDC2 FNDC5 GPM6B DENND5A HIP1R SMOC2 EOGT LPL
SMTN ADAM33 COL12A1 MAGED2 RALA ZBTB47 ACOT9 TGFB3 GLG1 CEP170 IGFBP7 CACNA2D1 PYGO1 SHC1 SYNGAP1 ITM2C AUTS2 BCL11B CTBP2 LEPROT TMEM204 IMPACT KDELR3 PMEPA1 THSD4
OBSL1 INPPL1 HLX HLA-DQA1 ADGRG1 ARL8A TBX2 DIP2B SEC14L1 IFT57 RAP1GDS1 SLC44A3 SERPINH1 NSD2 LAMB1 ZNFX1 LAMC1 LIG1 NRAS TUBA1A CDC20 PLOD1 CERCAM CKAP4 KLHL35
LAMC3 FLT4 OLFML3 MEGF8 COL4A5 ZMAT3 LAMA5 BMP8B LZTR1 AKAP12 PADI1 RCSD1 CBX6 APLP1 DENND2A CD74 CDC42 ANKRD40CL SPARC LRRC9 SPTY2D1 FBLN2 WDR1 TESK1 ETNK1
SPTLC2 KRT20 MFAP2 PMP22 ANO6 PLD3 GPX4 ARHGEF17 MICALL2 GULP1 ADAMTS9 ARMC7 MVP POSTN LRAT SORBS2 FMNL2 DSN1 GDPD5 MSR1 TMCC3 MYCBPAP SLC5A1 COL4A1 EPS15
MAST2 MFAP4 NOL3 TGFBR1 COMTD1 ATP7B ASAP1 OLFML2A TBC1D22A CLSTN3 AGRN TTC9 MUC1 C11orf86 NCK2 PLK2 WNT10A EXOC3L4 SYT12 NINL KPNA4 ID2 TMEM229A GALK1 SEMA4C
ARF3 CKAP2 MICU2 SEMA6D CAPG KCTD17 PRRC2B VPS37C COL1A2 MAP7D1 GZMH TLR7 LGALS3BP DCN UPRT SERINC2 KIF6 SPRY1 CASTOR2 FOXS1 WNK1 COL5A2 AHCYL2 PALM MSANTD3
GLIS3 GRAMD1B SLC35F2 MAP1S SLC8A2 PDP1 LPCAT2 PKP3 CHRNB1 SOX4 WTIP LAMA4 FYB2 NOS3 CPXM1 TBX20 EVA1B LIMCH1 FAM180A PPP2R5B EPHX1 EMILIN1 USP20 AKAP13 GUSB
C5orf24 SERPINA7 C3AR1 MELTF TBC1D9 ATP6V1C1 RBBP8 NECTIN4 CREB3L1 ABLIM1 MAPT GIT1 DOCK8 RBPMS SLC36A4 MCAM KDM2B NHSL1 ABHD4 CX3CL1 FAM114A1 MICU1 TLE3 SYNJ2 SPATS2
TSPAN3 CAPSL TPM1 SLC12A8 CYP1B1 EHF MYH9 DOK4 WWC2 GARRE1 PLD2 TIMP3 GAS2L1 FAM171B UNC5A EPCAM BACE2 ERLN FBN1 C2CD3 ITGBL1 MYH10 LRRC8B KIRREL1 EIF4G3
LRRN1 MISP APLP2 AP3S1 TMEM43 DDR2 ANK3 CRLF1 TGFBR2 RNF11 MOGAT1 PDGFRA MLXIP PPFIA4 GPR153 POLR2A MTNR1A PACS1 PLEKHG2 FNDC3B YWHAQ APLNR EFTUD2 TSPAN8 GAS6
SLC4A3 ANO10 EHD4 CORO1C LAMA2 HK2 FGFR1 RHBDF1 NECTIN2 TTC3 GGT7 GNB1 ODAD1 ATP6V0A2 LEPROTL1 HEYL VASH1 DPP8 PYGB PLEC TJP2 LOXL3 DAB2IP MRPL16 FRMD8
RALB IGSF10 REEP5 CPNE8 SPTBN1 CFTR COL8A1 LPCAT1 PGM1 ADAMTS2 ROCK2 CYSTM1 PLSCR3 TM4SF1 CACNB3 CAPNS1 DYNC2LI1 MPP1 SIDT1 PKD1 MYC ARRB1 GALNT10 TTC28 ITGA8
ASZ1 PDGFRB CTSD CDK5RAP2 DUSP3 OLFM2 ARHGEF5 ARHGEF25 PRELP CHST2 WWTR1 SDC3 UAP1L1 MVB12B POFUT3 PLIN4 OLIG1 ATP10A WNK2 SLC18A1 PAK3 APBB2 CCN4 CCSER2 RNF145
CMKLR1 SMPD3 TRRAP NSF PLAT FXYD3 MYO5C RALGDS EPHA3 ADAMTS12 CFAP45 KCNE3 APAF1 PAK6 UNC5B KLHL29 CRISPLD2 PIK3AP1 TMEM86A SLC6A8 EHHADH CD276 ITGAV RTN4 DENND2B
MLKL TUSC3 PRKAB2 ABCG2 PITPNA KIAA1614 ACSL4 GPRASP3 SPAG9 TCOF1 LCE6A ANXA3 PKIB SPG21 PRUNE1 FRRS1 TBC1D1 FKBP1A MYO7A SULF2 MYO9B OAS3 MYPN EHD2 IGSF3
COL4A2 TMEM65 RRAGD ZNF532 PHLDA2 PTPRS BTG2 TTYH3 TMEM119 ADAMTS1 ERMP1 PWWP2B SDCBP2 AP2B1 ANKFY1 ATP9A HPCA COL1A1 PPP2R5C DOT1L ARMCX2 FSTL4 KIFC3 GPRC5B LMNA
MRC2 ARHGAP31 CIITA PKD2L1 SEMA5A TMC6 SLC43A2 TCF7L2 CD63 TUFT1 ERCC3 WASF2 PIK3C2A HBEGF DDX41 NUDT18 FUNDC1 PXDN CRTAP IFT81 RTN1 SLC6A4 EPPK1 CXADR DUSP4
RAB31 SPSB1 PIGQ GPNMB FBN2 BRD9 YWHAZ BMP6 SPPL2A TPM3 ATOX1 CSAD BTG3 APPL1 GMFB COL15A1 PLXNA1 PDLIM2 PYROXD2 SYNPO SPP1 EIF2AK3 ENC1 ZWILCH GPATCH2L
TNRC18 NRIP1 IQSEC1 TOR3A SLC44A1 APP PNMA8B PLEKHM2 ACER3 HTRA1 GOLM2 TANC2 MEF2A MYOF IFIT2 GMCL1 SLC16A13 SLC10A3 IL1A STON1 PTPN14 TSPO TCAF1 CLDN7 B4GALT6
PLEKHB2 MFGE8 UBQLN2 DZIP3 TFE3 IGSF9B UST TPM4 MAS1 LUM EMP1 MAN2A2 DTX3 TTC39A KRT8 SLC5A9 SHISA4 GUCY1A1 ADAMTSL2 CLEC7A KIF12 DNAJC13 ROBO2 MARCHF9 GLIS2
BICC1 AFAP1 RAB15 AXL SECISBP2L MYO1C SLC29A3 SMAD3 KCTD12 SLC12A4 SCARA3 ADAMTS15 LTBP3 NPDC1 CDR2L SLC7A8 MAP3K1 SUSD2 SPTAN1 TRIM46 ASTN1 ANXA2 SRC CYFIP1 TGFBI
ZFP37 IRAK1 LY6D SH3PXD2B

Gene list: GSE200352_9_v_6_pparg_mouse
f n c liver gender female control mouse diet high fat (18 weeks) followed 16 weeks cholestrol fructose disease state non alcoholic steatohepatitis vs f hf ko liver gender female hepatocyte specfic ppargamma 16 weeks high fat diet (34 weeks) disease state steatosis (RummaGEO, )
Study: GSE200352
Link: https://rummageo.com/term-search?q=GSE200352
